Gene set: CDK8 knockdown human GSE38061 sample 1938
Species: Homo sapiens
Database: Enrichr library Gene Perturbations from GEO
Study: GSE38061
Set type: genes differentially expressed after knockdown, knockout, mutation or overexpression of the named gene
Resource: http://www.ncbi.nlm.nih.gov/geo/

Up-regulated or higher (334):
CHKB-CPT1B, CENPV, SPRY2, TARBP1, FRMD3, MCAM, CAMK2D, KLRC3, SLC16A14, RTL6, B3GALNT1, GAB2, ROR1, SGK1, TCN2, ASAP2, CABLES1, PLCE1, ADGRF1, SLC1A1, FA2H, ENTREP1, DAPK1, LRIG1, MYBL1,
STN1, RNF43, SULF2, SNX30, KRT6C, NOSTRIN, CYB5R2, GRHL3, TRIM21, SNAI2, TM4SF18, CDK6, AHNAK2, TM4SF1, AKAP3, CEBPD, ZNF25, AFAP1L1, WNT16, TAGLN, GREB1, FLJ37035, LOC100049716, PLA2G7, SLC66A1LP,
EDNRA, JAG1, CHD7, SLC37A2, HEPH, MECOM, ST6GAL1, LRRC8D, TNFSF4, SORBS1, MN1, LOC100233156, TSPAN18, DPYSL3, PLSCR1, CNTNAP3, ZNF304, PMEPA1, BIK, SVIL, PDLIM5, LCN2, IGF1R, APOBEC3G, ANKRD45,
TMEM139, CRAT, SERPINB5, SGPP2, SNTB1, S100P, TGFB2, HTR7, CEACAM1, LOC388022, CD22, ZBED2, NEBL, CYP24A1, FGF1, TRIB2, CHTF8, KRT13, PTGER4P2-CDK2AP2P2, BMP4, CDC42EP2, PWWP3B, ZFP64, SERPINA5, NWD1,
TRPV6, ABCA3, LINC01559, RNF144A, RHOBTB1, HOXD8, TAS2R4, MYL2, THRB, ODF2L, PDE5A, FERMT1, SATB1, DYNAP, EHF, PRKG2, IFI35, ZMAT1, DOCK4, C6orf52, SMARCA2, SULT1C2, ATOX1, ARHGAP42, B3GALT1,
RINL, AOAH, KLRK1, S100A3, EMC8, ETS1, ARNT2, ARSJ, SEMA3A, KHDRBS3, LOC84214, UPP1, RCAN1, RCAN2, LINC00518, PPARG, VSNL1, GCOM1, ISM1, FUT8, MMP7, ZFP36L1, NRG1, TNFRSF21, DUSP4,
ALOX5, SMAD3, TLE1, OGFRL1, LONRF3, EFNB2, DRD1, ZNF532, TGFB1I1, SPARC, ZNF608, GABRG2, CA2, TRIM16, OTUB2, TSPO, FHOD3, SOX13, EPB41L4A, POPDC1, TSHZ1, PPIL6, MTUS1, N4BP2, SKIC3,
AMIGO2, HR, LYZ, ARL4C, PHLDB2, MSH4, CMTM7, CD68, GLIS3, AQP7, TTLL1, CAPN6, MICAL2, SYN2, SV2A, CAPRIN2, NECTIN3, CALB2, CLMB, AGAP9, ANO1, MAP3K5, LOC286297, MOB3B, PRKD3,
ATP2B4, SIPA1L2, NRP2, NOS1AP, CPEB2, TNIK, KIAA0825, TPTE2, EDA2R, CCNB3, GPCPD1, CCDC122, STRA6, SLC16A9, ZNF704, PKN1, GNAL, PLEKHG1, MAML2, ADAM19, PELI2, IGHG1, DENND5B, SBF1, PRICKLE1,
KNOP1, ICAM1, MBNL3, KRT6A, ZHX2, ANKRD20A1, PTCHD4, TBX3, PLK2, SLC5A1, SERPINE1, TIMM17B, GPR15, RASGRP1, ARHGDIB, ALDH1A3, NPEPL1, SH3TC2, SLC43A2, SACS, PPIL2, MSX1, PHYH, ILDR2, LYRM1,
HES1, DENND2B, HGSNAT, CRIPAK, ACTBL2, PLPP3, MBOAT2, NFIX, MMP14, DNER, NTN4, LMO7, DAPP1, MAP1B, WASF3, KLF6, ARSA, IGFL2, FABP6, PRSS12, BAMBI, SH3PXD2B, TM4SF19, ANKRD20A8P, THNSL1,
EML5, RET, PPP3CA, CNKSR2, CCDC171, STK10, TNFSF18, TMEM171, NETO2, CAVIN3, LHFPL2, SOX9, WNT7A, ABCA1, TNS4, FRMD4B, ARFGAP3, CSF2RA, APOBEC3B, SLIT2, TMCC3, SERPINA3, FGF9, KLF4, ASB13,
SPTBN2, KLRC4-KLRK1, PDE2A, KLRC4, ACTL8, SLC9A2, COL17A1, ENPP1, PIK3R1, FOXA1, SLCO3A1, GRIN2B, CD24, EMP1, ANTXR2, ANKRD20A2P, CEMIP, NREP, NHSL1, RHOU, F3, KRT80, GPC4, DPYSL2, TINAGL1,
DDIT4L, PKIB, AKR1E2, STK32A, BEND3, ITGB4, JARID2, KIAA0040, GAL

Down-regulated or lower (265):
ABCA12 ABCB1 ABHD4 ADGRE2 AFF4 AIF1L ALDH1L2 ALDOC ALOXE3 ANKRD13A ANKRD22 ANKRD29 AP1M2 APBB2 ARAF ARAP2 ARHGAP19-SLIT1 ARID5B ATOSA ATP2C2 AVPI1 BCAM BCO2 BEST1 BEX4
BLTP3B BMERB1 BTN2A2 BTN3A3 C5AR1 CA11 CALCRL CARNMT1 CASTOR2 CAV2 CCDC50 CCN1 CD109 CDC14A CDC25C CDK11B CDK8 CFAP69 CFL2 CGB1 CGN CLCN4 CLDN9 CLU CNN3
CORO6 CPA4 CRLF2 CST6 CYB5A CYP2C19 CYP4F11 CYP4F2 CYP4F3 CYTH4 DEPDC1 DIPK1A DIRAS3 DNAJC18 DPEP1 DPP4 DRAM1 EGLN3 EGR1 ELOVL6 EPN3 ETV1 FADS1 FAM161A FER1L4
FGD1 FHIP1A FIG4 FLNC FN3K FOXP2 FSD1 FXYD3 G2E3 GALNT5 GCNT3 GEM GGTLC1 GK GLI1 GLT8D2 GNG13 GRAMD1B GRHL2 H19 H2AC13 H2BC13 H2BC14 H2BC21 H2BC7
H3C6 HLA-DPA1 HLA-DRA HMGCS1 HRG HSPB8 ID2 IFI6 IFITM1 IL18 INHBE INS-IGF2 INSIG1 INSL3 KCNH3 KLF15 KLK10 KRT23 LEMD3 LGR4 LIFR LINC01270 LIPG LOC283588 MACC1
MAGI1 MAPRE3 MBOAT1 MEF2C MERTK MINDY1 MIR181B1 MKX MPIG6B MPP7 MPZ MPZL3 MR1 MT1DP MT1HL1 MT1JP MT1X MYH15 MYPN NAB2 NEU1 NFIB NLRP11 NR2F1 NR5A2
NRG4 NUP62CL NXPE3 NXPH4 ODAD2 OR51B2 OR51B4 P4HA1 PABIR2 PABIR3 PALLD PAM PBX1 PCSK9 PDGFC PDP2 PLA2G10 PLA2G4A PMAIP1 PON3 PPM1N PRAF2 PROM2 PRSS8 PTPN13
PXK RAB26 RADX RAET1E RGS2 RHOBTB3 RILPL2 RND2 RNF128 RPE65 RPS20P27 RPS6KA5 S100A14 SCG2 SCML1 SEC31A SELENOP SERPING1 SHROOM2 SHROOM3 SKA2 SLC10A5 SLC1A3 SLC2A3 SLC38A5
SLC6A20 SLC7A8 SNORD25 SNORD54 SORL1 SPC24 SPTSSB SPX SQLE ST3GAL6 STEAP2 SULT1A2 SWAP70 SYBU SYNGAP1 SYT7 TACSTD2 TAF7 TANK TBC1D19 TCEA3 TENT5B TESK2 TEX36 TFAM
TFRC TGFB1 TLR6 TMEM192 TMEM41B TMEM87B TMPRSS4 TNNC1 TRIM15 TRIM38 USP28 UTS2B UXS1 VGF VGLL3 VSIR WASHC3 WWC3 YPEL3 ZFP14 ZFP30 ZHX1-C8orf76 ZNF112 ZNF204P ZNF234
ZNF266 ZNF268 ZNF280A ZNF440 ZNF493 ZNF502 ZNF551 ZNF559 ZNF566 ZNF607 ZNF613 ZNF614 ZNF780B ZNF845 ZNF875
